Epirubicin-2.7 mg/kg in Saline-Rat-Kidney-5d
Rattus norvegicus, Enrichr library DrugMatrix

Set type: genes differentially expressed in rat or human cells and tissues after a compound
Resource: https://ntp.niehs.nih.gov/drugmatrix/

Up-regulated or higher (279):
Aadat, Acaa1b, Acaa2, Acadl, Acads, Acadvl, Acox1, Acta2, Adamts1, Adh1c, Adhfe1, Adora1, Auh, Ahcy, Akr1b1, Ankrd13c, Apoe, Aqp4, Arf5, Arl4a, Aspg, Atf3, Atp13a1, Atp1b1, Avpr2,
Baat, Babam2, Bckdhb, Brd2, Btg2, Camk2n1, Carhsp1, Ccn2, Ccng1, Ccr5, Cd74, Cdhr5, Cdkn1a, Cdkn1c, Cdv3l1, Cebpd, Ces1e, Chd1l, Chfr, Chst10, Churc1, Cic, Clcnka, Clk3, Clk4,
Clpx, Cmbl, Comt, Copb2, Cotl1, Cox7b, Cp, Cpd, Cryab, Csad, Ctsh, Ctsl, Cubn, Cxcl10, Cxcl11, Cxxc4, Cyb5a, Cyp2e1, Cyp4a8, Dcn, Dcxr, Ddc, Deaf1, Decr1, Defb1,
Depp1, Dmac1, Dpys, Dstn, Dusp5, Eef1b2, Egr1, Egr2, Ehhadh, Eif5, Eif5b-ps1, Ephx1, Ezr, F3, Fahd2a, Fam20c, Fbp1, Fbxo21, Fmo1, Fos, Ftcd, Fth1, Furin, Fzd5, G0s2,
G6pc1, Gadd45a, Gamt, Gda, Gdf15, Gem, Gldc, Glmp, Glyatl2, Gnb1, Gnmt, Gpx2, Gsta3, Gstt3, H1f0, Hand1, Hao2, Hectd1, Hibadh, Hipk2, HIST1H4B, Hk1, Hmga2, Hmgn1, Hpn,
Hsd17b10, Hspa5, Hspa8, Hspe1, Ibsp, Id1, Ier2, Ifrd1, Igfbp2, Ip6k1, Irf1, Isca2, Isyna1, Jun, Junb, Kank1, Khk, Klf4, Klf6, Kmt2b, Lamp1, Lamtor2, Ldhal1, Lmbrd1, Lrpap1,
Mag, Map2k5, Marchf6, Mccc1, Med25, Mfn2, Mgat1, Mgmt, Mgst1, Mme, Mpc1, Mpnd, Mpp1, Mtarc2, Napa, Ndrg1, Ndufv2, Nfe2l2, Nfib, Nop53, Nptxr, Nupr1, Oplah, Osgin1, Pah,
Palm2akap2, Pbld1, Pccb, Pck1, Pcsk7, Pde2a, Pdia3, Pdpk1, Per1, Pfdn5, Phlda3, Pigr, Pklr, Plau, Plcg1, Plk2, Plpp2, Pmpca, Pnrc1, Pold4, Ppm1f, Prodh1, Psma4, Psmb10, Psmb4,
Psmb9, Psme1, Psme2, Ptcd3, Ptprj, Pts, Rab11fip3, Rab17, Ranbp1, Rassf1, Rida, Rin2, Ripk4, Rnpep, Rpl10a, Rpl23, Rpl39, Rpl6, Rps17, Rreb1, S100a16, S100b, Sar1b, Sdcbp, Selenop,
Sert1, Sik1, Slc13a2, Slc19a1, Slc22a12, Slc25a10, Slc25a25, Slc27a2, Slc38a3, Slc4a11, Slc4a4, Slc6a18, Slco4a1, Smad5, Snn, Son, Spp1, Sptbn1, Src, Srrm2, Srsf5, Stat1, Sulf2, Sult1a1, Sult1c2a,
Tbca, Tcp1, Tgif1, Tle2, Tmem150a, Tmem252, Tnfrsf12a, Tnfsf12, Tns1, Tpcn1, Tpsb2, Tsc22d1, Tst, Txnip, Ubald1, Ube2b, Ubl3, Unc5a, Upb1, Uqcrc2, Vapb, Vdac2, Vmp1, Wbp1l, Wbp2,
Xylb, Zfp354a, Zfp36, Zfp36l1

Down-regulated or lower (321):
Prxl2b Psmd11 Fads1 Arl2bp Bri3 Atp5f1c Iah1 Fhl1 Msmo1 Mgp Osbpl9 Sec11a RGD1565157 Immt Grpel1 Eef1g Babam1 Arpc1a Lsp1 Dio1 Fahd1 Acsm2 Crtap Bex3 Rps15
Cdip1 Ywhah Pgk1 Cisd1 Cggbp1 Prph Ltbp4 Gc Calm2 C1qbp C13h1orf115 Ap2m1 Atp5po Scn4a Emc10 Anpep Rab5if Spats2 Esd Cndp1 Dpp4 Flna Cdc42 Eci3 Klk1b3
Atp5mc2 Pyroxd2 C18h18orf32 Calb1 Mdh2 Apoo Tmed2 Dao Cltc Gucy1b2 Rhoa Fem1b Sdhb Smagp Snw1 Ostf1 Tmed7 Hmgn3 Sypl1 Ndufb10 HIAT1 Folr1 Gstp1 Tmlhe Trappc1
Cops9 Tnc Fbln5 Hnmt Cfl1 Tagln Cd63 Minpp1 Sod1 Pgap6 Rack1 Coa5 Pdcd6 Ehd1 Tyrobp Snx6 Bzw1 Tomm22 Mrps16 Ceacam9 Gfm1 Nlgn2 Gsta2 Pnp Ndufb7
Eif4g2 Tmem147 Tpp1 Galnt11 Ppp1cc Rmdn3 Ndufaf8 Cltrn Tgm2 Nedd4 Txn1 Anxa5 Rpl32 Psat1 Sc5d Igsf11 Sesn1 Ppa1 Rps11 Arf4 Itm2c Slc7a12 Mrpl16 Dennd5a Gspt1
Tmem134 Ola1 Col6a3 Pnrc2 Dusp7 Tmem256 Yrdc Mtch2 Atp5mc1 Krt7 Mrpl28 Vdac3 Atp5pb Pgam1 Pcca Nme3 Atp6v1f Atp6v0b Tubb4b Alas2 Pon2 Mrps33 Lactb2 Parp16 Ggh
Gatm Prelid1 Pcolce Atp6ap2 Mesd Zeb1 Nherf1 Ppp1r1a Snx5 Rpl29 Me1 Stmn1 Anp32a Tceal9 Uso1 Tfrc Rtl8a Stmp1 Prkar2a Cnppd1 Acsl3 LOC302085 Pttg1ip Pitpnb Rpl10
Urod Rps3a Bud31 Hsd11b2 Tacr1 Adora3 Arhgdib Jagn1 Gclc Ivns1abp Slc25a3 Thada Tpt1 Atp6v0e2 Serf2 Anapc11 Cmpk1 Arid2 Tpm4 Ppp1cb Rarres2 Ndufb8 Slc25a30 Akr1a1 Rdh16
Ak3 Tmem50a Ssr2 Rab29 Mrpl9 Pabir1 Hsbp1 Kgd4 Ces1c Tln2 Npc2 Cox19 Fxyd2 Cycs Glul Tmed10 Prdx2 LOC685548 Kifc1 Ppp2ca Enpep Dek Epcam Chmp5 Ndufs7
Ccl6 Tff3 Abhd17c Nrep Msrb1 Col4a5 Slc22a5 Stard7 Acadm Glod5 Ugdh RGD1561181 Gdi2 Uqcrh Rheb C1qc Ciapin1 Ppp1ca Plac8 Acy1 Cdkn2c Snx3 Mrps12 RGD1564906 Ndufa5
Chchd3 Umod Odc1 Brd3 Cryz Micos10 Mrps35 Skap2 Timm13 Sparc Scnm1 Dlat Atp5mc3 Kcna2 Ddx42 Samm50 Pcbp1 Pecr Bola3 Dst Smpd1 Atp5mf Lage3 Bpgm Spp2
Scoc Gal Usp7 Wsb2 Tspan3 Ctss Cox5a Popdc2 Ybx3 Bach1 Slco1a1 Vps51 Rad23b Timm21 Abhd14a Park7 Dynll1 Fmo3 Rbp1 Akr7a3 Hadh Ndufb11 Nme2 Cstb Prdx1
Ppfia4 Cxcl12 Gclm Pkig Ifngr1 Tpm2 RT1-Da Nit2 Plekhb2 Gpx3 Septin4 Mpst Grhpr Calml4 Slc37a4 Lrp2 Bkgd Copz1 Cd53 Rrp7a Rnf5
